ASB7
Homo sapiens, Harmonizome dataset CM4AI KOLF21J CRISPRi Gene Perturbation Atlas

ankyrin repeat and SOCS box containing 7. The protein encoded by this gene belongs to a family of ankyrin repeat proteins that, along with four other protein families, contains a C-terminal SOCS box motif. Growing evidence suggests that the SOCS box acts as a bridge between specific substrate-binding domains and the more generic proteins that comprise a large family of E3 ubiquitin protein ligases. In this way, SOCS box containing proteins may regulate protein turnover by targeting proteins for polyubiquination and, therefore, for proteasome-mediated degradation. Two alternative transcripts encoding different isoforms have been described. [provided by RefSeq, Jul 2008] (NCBI Entrez Gene Database, 140460)

Set type: gene perturbation
Association: gene-gene perturbation associations by differential expression of gene A following perturbation of gene B
Measurement: gene expression by RNA-seq

Increased expression (250):
SYNPO, RAB7B, EFHB, GFRA3, ZNF99, ABCG5, CTSW, RANBP3L, TBXA2R, ITGA10, LRRC38, BTNL8, WNT3A, ZFP92, RHOXF2, SLC15A5, KNG1, SNAI2, ZNF831, EPCIP, TEX29, GCNT3, CIMIP2B, DRC1, KRTAP5-11,
IL26, APOA1, PLA2G2C, HYPK, TNNI1, PCDHGB3, OR10A6, MS4A4E, ALOX15, PCDHB4, CHRND, FGL1, GFRA4, GPR52, HEATR9, SLC25A45, NME8, GJB4, ZNF556, C1orf141, TDRD6, SLC28A2, S100A1, ACOT12, ATP1A4,
MYL7, FOLH1, NOTUM, SLC9C2, ARSF, KCNJ8, SIGLEC9, SIGLEC8, OPRL1, SSTR5, MFAP5, GPR21, GPR22, GIMAP4, SGCA, LRTM3, FRG2C, SPRR2F, C20orf202, TTR, MYL10, CFC1, C15orf62, GATA5, LGSN,
LRRC73, ROPN1B, BGN, LOC124902436, CTXND1, CIBAR2, CFAP107, SLC49A3, LOC124900192, DEPP1, VSIR, NECTIN4, DDC, SAMD15, ABHD15, ISM2, ARHGDIB, SYCP1, SYCP2, P2RY6, PIGZ, PIGR, ZACN, MYO7B, OR11H4,
COX7A1, NKX2-2, UTS2, NHLRC4, CYP3A4, NR1I3, FAM178B, GOLGA6L4, C3orf80, TUBA3D, PRB4, OAS1, HTR6, ZNF541, PLGLB1, NUTM2D, CCL15, PXT1, MT1M, TEKT5, TEKT1, TEX19, CYP2W1, RGCC, ITGA8,
KLK11, SLC28A1, MUC13, TOPAZ1, DNAH12, MYF6, CXCR5, BPIFB1, PHOSPHO1, P2RX7, GOLGA6B, KCNC2, FAM177B, OR3A1, TAF7L, POU2AF1, FAM209B, HK3, HLA-DQA2, TEX38, IL17B, CHRDL2, RBBP8NL, LY6G6D, NKX6-2,
TMEM184A, ADAP1, KLHDC1, CASQ2, ETV3L, VMO1, GOLGA8N, SIDT1, HMGB4, LYPD5, TGM7, SLX1A, LRRIQ3, ITGB7, PADI4, FGF7, PTHLH, HTN3, SSX1, IDI2, LHX2, MMP13, RGS8, CA7, RBM44,
KRABD2, PTRH2, ADAM8, TRIM38, TNFRSF18, NDUFB9, LCN10, RELL2, SLC25A21, DVL3, CALHM2, ATAD5, DLEC1, C1RL, UPF1, PLEKHF1, PHF14, LRRTM2, CSTL1, PFKFB1, COL6A6, LIN28A, COMMD9, SIN3B, ELAPOR2,
EGF, NSMF, GRIK1, ENOPH1, INPP5K, TADA1, SLC22A23, COL23A1, STRN, NMI, MEP1B, USP50, HSD17B10, FUS, KCNIP3, MAPK8IP2, NWD2, SF3A1, SEC31B, FBLN2, RGS7BP, TMEM138, SPINK5, MUC12, OSBPL6,
SAP130, PPM1J, ZIK1, NDUFAF6, CISD2, DGCR2, FGF1, ST7, VWA5A, GPT2, PMVK, TMEM220, PGD, COQ10B, SLC35B4, RBPMS2, ZNF738, PTPN13, ZIC3, SRSF1, PARPBP, PHF8, IDE, HPGD, JPH3

Decreased expression (110):
- TREH (trehalase)
- FAM43B (family with sequence similarity 43 member B)
- H2BC8 (H2B clustered histone 8)
- RGS22 (regulator of G protein signaling 22)
- ADIRF (adipogenesis regulatory factor)
- RAB36 (RAB36, member RAS oncogene family)
- LRRC43 (leucine rich repeat containing 43)
- CACNA2D4 (calcium voltage-gated channel auxiliary subunit alpha2delta 4)
- EGFLAM (EGF like, fibronectin type III and laminin G domains)
- ARMC12 (armadillo repeat containing 12)
- ETV7 (ETS variant transcription factor 7)
- MYO16 (myosin XVI)
- KLRF1 (killer cell lectin like receptor F1)
- CXCL1 (C-X-C motif chemokine ligand 1)
- MEOX2 (mesenchyme homeobox 2)
- RASSF10 (Ras association domain family member 10)
- IZUMO1 (izumo sperm-oocyte fusion 1)
- CYP2E1 (cytochrome P450 family 2 subfamily E member 1)
- HAO2 (hydroxyacid oxidase 2)
- IRAG2 (inositol 1,4,5-triphosphate receptor associated 2)
- PPP1R14C (protein phosphatase 1 regulatory inhibitor subunit 14C)
- CDHR5 (cadherin related family member 5)
- ISL1 (ISL LIM homeobox 1)
- LY96 (lymphocyte antigen 96)
- ARR3 (arrestin 3)
- LRRK2 (leucine rich repeat kinase 2)
- PCDH12 (protocadherin 12)
- SSC5D (scavenger receptor cysteine rich family member with 5 domains)
- XIRP2 (xin actin binding repeat containing 2)
- CACNA2D1 (calcium voltage-gated channel auxiliary subunit alpha2delta 1)
- TMEM38B (transmembrane protein 38B)
- SLC35E1 (solute carrier family 35 member E1)
- EHBP1 (EH domain binding protein 1)
- RUBCN (rubicon autophagy regulator)
- DHX29 (DExH-box helicase 29)
- ELF3 (E74 like ETS transcription factor 3)
- SMIM10L2A (small integral membrane protein 10 like 2A)
- CYSTM1 (cysteine rich transmembrane module containing 1)
- PIWIL4 (piwi like RNA-mediated gene silencing 4)
- ATG9B (autophagy related 9B)
- NPPA (natriuretic peptide A)
- NPIPA2 (nuclear pore complex interacting protein family member A2)
- FNDC5 (fibronectin type III domain containing 5)
- CSF1 (colony stimulating factor 1)
- TOPBP1 (DNA topoisomerase II binding protein 1)
- NEDD4 (NEDD4 E3 ubiquitin protein ligase)
- SPCS3 (signal peptidase complex subunit 3)
- TMEM8B (transmembrane protein 8B)
- DDX23 (DEAD-box helicase 23)
- APBA1 (amyloid beta precursor protein binding family A member 1)
- CENPC (centromere protein C)
- MAP3K14 (mitogen-activated protein kinase kinase kinase 14)
- MDH1B (malate dehydrogenase 1B)
- CTTN (cortactin)
- HPSE2 (heparanase 2 (inactive))
- BSCL2 (BSCL2 lipid droplet biogenesis associated, seipin)
- CDC27 (cell division cycle 27)
- HMX2 (H6 family homeobox 2)
- TP53INP2 (tumor protein p53 inducible nuclear protein 2)
- PF4 (platelet factor 4)
- HYI (hydroxypyruvate isomerase (putative))
- NECAB1 (N-terminal EF-hand calcium binding protein 1)
- BRAF (B-Raf proto-oncogene, serine/threonine kinase)
- YAE1 (YAE1 maturation factor of ABCE1)
- ITLN2 (intelectin 2)
- DOK3 (docking protein 3)
- MSANTD7 (Myb/SANT DNA binding domain containing 7)
- LCTL (lactase like)
- PCDHGA10 (protocadherin gamma subfamily A, 10)
- ZNF85 (zinc finger protein 85)
- IFI30 (IFI30 lysosomal thiol reductase)
- SNX24 (sorting nexin 24)
- DDX31 (DEAD-box helicase 31)
- H2AZ1 (H2A.Z variant histone 1)
- NLRP7 (NLR family pyrin domain containing 7)
- C19orf38 (chromosome 19 open reading frame 38)
- FNDC3B (fibronectin type III domain containing 3B)
- IL6R (interleukin 6 receptor)
- MUS81 (MUS81 structure-specific endonuclease subunit)
- ASB7 (ankyrin repeat and SOCS box containing 7)
- TCL1B (TCL1 family AKT coactivator B)
- MAN1A2 (mannosidase alpha class 1A member 2)
- EIF3D (eukaryotic translation initiation factor 3 subunit D)
- SPCS2 (signal peptidase complex subunit 2)
- ITPR1 (inositol 1,4,5-trisphosphate receptor type 1)
- CAVIN1 (caveolae associated protein 1)
- TFAM (transcription factor A, mitochondrial)
- ACYP2 (acylphosphatase 2)
- TECR (trans-2,3-enoyl-CoA reductase)
- SEMA4F (ssemaphorin 4F)
- SLIRP (SRA stem-loop interacting RNA binding protein)
- MBP (myelin basic protein)
- P3H2 (prolyl 3-hydroxylase 2)
- AP1S2 (adaptor related protein complex 1 subunit sigma 2)
- GRAMD2B (GRAM domain containing 2B)
- ARF4 (ARF GTPase 4)
- AMDHD2 (amidohydrolase domain containing 2)
- ARHGEF1 (Rho guanine nucleotide exchange factor 1)
- SMC2 (structural maintenance of chromosomes 2)
- FBRS (fibrosin)
- PTEN (phosphatase and tensin homolog)
- H2BC10 (H2B clustered histone 10)
- GOLGA6L9 (golgin A6 family like 9)
- PCSK7 (proprotein convertase subtilisin/kexin type 7)
- PANK3 (pantothenate kinase 3)
- ATP2A2 (ATPase sarcoplasmic/endoplasmic reticulum Ca2+ transporting 2)
- ADAMTSL4 (ADAMTS like 4)
- TPMT (thiopurine S-methyltransferase)
- SPTBN4 (spectrin beta, non-erythrocytic 4)
- PTPA (protein phosphatase 2 phosphatase activator)
